# AC-11-BO01_10uM

Organism: Homo sapiens
Source: Harmonizome dataset NIBR DRUG-seq U2OS MoA Box Gene Expression Profiles
Set type: drug perturbation
Association: gene-drug perturbation associations by differential expression of gene following drug perturbation
Measurement: gene expression by RNA-seq

Dose=10uM, N-Phthalyl-L-tryptophan, DNMT direct inhibitor targeting DNMT1 (Novartis, 702558)

Increased expression (5):
MYL6 DMD CD300LB RERGL PGA3

Decreased expression (57):
MZT2A SNRPB AP2S1 TMEM109 ADAM15 LAGE3 YDJC TOMM40 CCNI SELENOW MRPL13 TAGLN2 MRPL12 GPX4 GUK1 SERF2 GAPDH MZT2B DOK7 EIF5AL1 CISD3 MFSD2B TUFM SSNA1 RPL37A
RPS6KB2 IARS2 LMNA MAP7D1 POLR2E MYDGF IFRD2 MLF2 COX6B1 NME1-NME2 ZNF428 RPS15 UBTD1 HMGA1 SRMS POLR2J RPS27 MRPS18A DNPH1 RPLP1 PIP4P1 NUTF2 MRNIP TXNRD2 NDUFA3
RPL29 EDF1 SELENOM TBCB RPL18 NHP2 PSMD3

Link: https://pubchem.ncbi.nlm.nih.gov/compound/702558
